Gene set: Sodium Selenite-2 mg/kg in Water-Rat-Kidney-5d
Species: Rattus norvegicus
Database: Enrichr library DrugMatrix
Set type: genes differentially expressed in rat or human cells and tissues after a compound
Resource: https://ntp.niehs.nih.gov/drugmatrix/

Up-regulated or higher (381):
Aadat, Abhd14b, Acaa2, Acadm, Acads, Acox1, Adam15, Adi1, Adss2, Agrn, Ahcy, Ak4, Akap17a, Akr1a1, Akr7a3, Aldh3a2, Aldh6a1, Anp32e, Anxa5, Ap2m1, Apbb2, Apoo, Arf4, Arl8b, Aspg,
Atad1, Atp1b1, Atp5f1d, Atp5mc2, Atp5mc3, Atp5pb, Atp5po, Atp6ap2, Bckdk, Bgn, Bkgd, Bpnt1, Bri3, Bsg, Btbd2, Bzw1, C10h5orf15, C13h1orf115, C17h6orf62-ps1, C1qa, C1qb, C1qbp, C1qc, Calm2, Calm3,
Canx, Ccdc47, Ccl6, Cd63, Cd74, Cdh1, Cdipt, Ces1c, Cfl1, Chd1l, Chpt1, Chrna1, Cib1, Cldn3, Clic4, Clta, Cltc, Cmpk1, Cmtr1, Cndp1, Coa5, Col4a1, Comt, Copb2, Cox18,
Cox5a, Cp, Cpt1a, Crtap, Cryab, Cryz, Cs, Csrp1, Cstb, Ctbp1, Cux1-ps1, Cxcl12, Cyb561, Cyb5a, Cycs, Dab2ip, Dazap1, Dcph1, Ddx27, Degs1, Dek, Dgat2, Dio1, Dnaja2, Dpp4,
Dstn, Dusp7, Dynll1, Echs1, Eci3, Egf, Eif4a1, Eif4g2, Eif5, Emc3, Epcam, Ephx1, Etf1, Etnk1, Ewsr1, Ezr, Fblim1, Fbp1, Fhl1, Fkbp5, Fmo1, Fmo3, Folr1, Fth1, Furin,
G3bp2, Galnt11, Gatm, Gclc, Gclm, Gdi2, Glul, Golga7, Gosr1, Gpat4, Gpm6a, Gpx3, Gsr, Gstm1, Gstp1, Gstt3, Gucy1b2, Guk1, Hadh, Hadhb, Hao2, Herpud1, Hibadh, Hmga2, Hmgb1,
Hmgn3, Hnmt, Hnrnpa1, Hnrnpf, Hnrnpk, Hp1bp3, Hprt1, Hsbp1, Hsf1, Hspb6, Idh3g, Irf7, Itgb1, Ivns1abp, Kdelr1, Kiaa1191, Klc4, Pnp, Krt7, Lamp1, Larp4b, Ldha, Litaf, LOC103690178, LOC685548,
LOC690109, Lrp2, Lrpap1, Lsm5, Ltbp4, Lypla2, Macir, Macroh2a1, Maf1, Map2k1, Mat2b, Me1, Mesd, Mgat4b, Mgp, Micos10, Mif, Minpp1, Mrfap1, Mrps18b, Mrps35, Msh2, Msrb1, Mtmr6, Myh9,
Napa, Nat8f3, Ndfip1, Ndst1, Ndufa10l1, Ndufs7, Nedd4l, Nherf1, Ninj1, Nit1, Nit2, Nme1, Nnt, Npc2, Nploc4, Nr0b2, Nr1d2, Nudt4, Odc1, Osbpl9, Ostf1, Oxa1l, Parp2, Pbld1, Pcbp1,
Pccb, Pck1, Pdk2, Pex11a, Pgam1, Pgk1, Pgrmc1, Phospho2, Plac8, Plbd2, Plcg1, Plekhb2, Plpbp, Plpp2, Pls3, Pnpla2, Popdc2, Ppcs, Ppp1cb, Ppp1cc, Ppp1r1b, Ppp2ca, Ppp2r1b, Ppp3r1, Prdx1,
Prpf4b, Psma5, Tep1, Pttg1ip, Pyroxd2, Rab11a, Rab29, Rack1, Rad23b, Rarres2, Rbm3, Rbm39, Rbp1, Rdh16, Retsat, Rfk, RGD1564906, Rheb, Rhoa, Rhoc, Rmnd5a, Rnasek, Rnf10, Rnf181, Rnf185,
Rnf19a, Rnf5, Rpl10, Rpl29, Rpl39, Rpl6, Rps15, Rps19, Rps3a, Rps8, Rraga, RT1-Da, Rtcb, Rtl8a, Samd4b, Sdcbp, Sec11a, Sec31a, Septin2, Serp1, Sf3b2, Slc12a2, Slc19a1, Slc22a12, Slc22a2,
Slc22a5, Slc25a10, Slc25a3, Slc27a2, Slc2a5, Slc37a4, Slc38a3, Slc3a1, Slc48a1, Slco1a1, Smagp, Smim7, Smpd1, Snrpb, Snw1, Snx3, Snx5, Sod1, Sod2, Sparc, Spp1, Srsf11, Srsf5, Stard7, Stmn1,
Stmp1, Stradb, Sub1, Sult1a1, Sumo3, Sypl1, Tagln2, Tceal9, Tcp1, Tff3, Thada, Timcc, Tmbim6, Tmed10, Tmed2, Tmed9, Tmem150a, Tmem167b, Tmem252, Tmem50a, Tmem65, Tmlhe, Tmt1a, Tnfrsf12a, Tns1,
Tomm20, Tomm22, Tpm4, Tprg1l, Tpt1, Tram1, Trim28, Tsc22d3, Tsen34, Tspan3, Tst, Uba2, Ube2b, Ube2z, Ugdh, UGT1A6, Unc5a, Upb1, Uqcrc2, Use1, Uso1, Usp5, Vdac2, Vmp1, Wbp2,
Wdr1, Wdr13, Wls, Wsb2, Ywhah, Zc3h15-ps3

Down-regulated or lower (219):
Ptcd3 Lage3 Rpl12 Psph Anpep Cox7b Slc16a1 Park7 Gsta3 Bex3 Atp5mf Asxl1 Pts Scn4a Dnajc15 Emc10 Slc4a4 Glod5 Tspan8 Rbis Selenop Adamts1 Avpr2 Lamtor2 Chchd3
Hspa8 Inmt Bola1 Apoe Ndufa5 Rpp14 Tbca Lman1 Rps17 Enpep Tacr1 Klf4 Rps20 Pgcka1 Banf1 Zfp36 Mmp2 Vps51 Ddx6 Pah Cops9 S100a16 Ncbp1 Coprs Nf1
Ccl2 Stt3b Cdc42 Mrpl43 Cxxc5 Nfib Tfrc Srrm2 Rpl32 Nrep Lamp2 Plpp3 Cops4 Mrps5 Iah1 Dlc1 Hmgn1 Tollip Pias1 Fbxw5 Mxd4 Mgat3 Aspa Smad5 Osgin1
Ephx2 Espn Jmjd1c Ncoa1 Ints13 Ankrd13c Ppp3ca Oplah Zfp469 Mrpl15 Trpc4ap Pklr Cyp2e1 Churc1 Zfp36l1 G6pc1 Fahd2a Marcks Dpp7 Pecr Pdia3 Nt5e Nr2f2 Cltrn Mrps25
Ypel3 Bnip3l Cmbl Bbs2 Fos Timm10b Plat Uqcrh Inhbe Klf6 Cideb Vdac3 Sar1b Ndufb8 Cog2 RGD1561181 Tmem256 Camk2n1 Tmem175 Ghdc Papola Ppp4r3a Nptxr Defb1 Mrps23
Adora3 Igfbp5 Xylb Trim35 Acsl4 Dgkg Scrn2 Kmo Map3k12 Mrpl16 Akap4 Kmt5a Tpcn1 Dapk1 Dcxr Bmal1 Cops6 Irf2bpl Tsc22d4 Nlgn2 Depp1 Fxyd2 Chd4 Jun Prph
Rbm8a Rab17 Uty Sertad2 Txn1 Acsm2 Psma4 Mtmr11 Apcs Med1 Polr2f Kank1 Tsc22d1 Atp5f1a Hand1 Uqcc2 Ctsh Spp2 Rps11 Sars1 Mag Faap24 Baat Rnaset2 Palm2akap2
Sdhd Slc29a3 Acy1 Btf3 Pfdn5 Bckdhb Btg2 Nsmaf Hrg Dyrk2 Ibsp Prelid1 Secisbp2l Gadd45gip1 Sert1 Txnip Ndrg1 Maf Csde1 Dusp2 Rbbp7 Gal Cdkn1c Ctsl Pnrc1
Pdpk1 Nr1h4 Marchf6 Hspe1 Son Prdx2 Cpd Mrpl45 Acss2 Mrpl18 Ccnt2 Msl2 Prlr Dram2 Cisd1 Araf Khk Rpsa Atp2b1
